Gene set: 6hr cyclosporine A
Species: Rattus norvegicus
Database: Enrichr library TG GATES 2020
Set type: genes differentially expressed in rat or human cells and tissues after a compound
Resource: https://toxico.nibiohn.go.jp/english/

Genes (469):
4933427D14Rikl Ablim3 Actmap Actn1 Adgrl2 Adora2b Adpgk Afg2a Ahctf1 Aimp1 Aimp2 Akap12 Akap17a Alg12 Alg2 Als2cl Amigo3 Ankrd37 Aqp8 Arcn1 Arf4 Arfgap1 Arfgap3 Arfip1 Arhgap6
Arl1 Armcx3 Arrdc3 Asns Atf4 Atf6 Atg13 Atp2a2 Atp6v1b2 Atp8a1 Bco1 Bet1 Bet1l Bhlha15 Bloc1s6 Blzf1 Bmf Bmp2k Brf2 C12h12orf76 C1h11orf24 C1rl C2cd2l C5h1orf122 Cadm1
Calu Ccdc134 Ccdc149 Ccdc86 Cdk2ap2 Cdk7 Cdr2 Cebpz Cers6 Cfap20 CGCT Chek1 Cks1b Cks2 Cldn10 Cog3 Coq10b Cptp Creb3 Creld2 Crem Crls1 Cry1 Cryzl1 Ctps1
Ctps2 Cxcl12 Cyp8b1 Dact2 Ddx21 Ddx49 Ddx50 Dhdds Dio1 Dnajb11 Dnajb9 Dnajc12 Dnajc21 Dusp6 Dyrk2 Edem1 Edem2 Edrf1 Eef1akmt2 Eeig2 Eif1a Eif1ad Eif2ak3 Eif2b1 Eif2b3
Eif2s1 Eif3c Eif6 Eipr1 Eogt Eola1 Ephx2 Erbb3 Ero1a Ero1b Fabp5 Fam13a Fam184a Fam98a Fbxl5 Fbxo33 Fen1 Fkbp11 Fmo5 Fndc3a Fnip2 Foxa2 Foxred1 Fpgt Gar1
Gbf1 Get4 Ggct Glcci1 Gmppb Gmps Gne Gnl2 Gnpnat1 Golgb1 Golph3l Golt1b Gopc Gorasp1 Gorasp2 Gosr2 Gpd2 Greb1l Gtpbp4 Gucy1b2 Hars1 Hcfc2 Hdc Hdhd2 Heatr3
Herc3 Herpud1 Herpud2 Hinfp Hmces Hnrnph1 Homer1 Hpgd Hrk Hspa13 Hspa5 Hykk Hyou1 Iars1 Ica1 Id4 Ifi44 Ift25 Igtp Il1a Inhba Inhbe Inpp5f Insig1 Ints5
Irf2bp2 Irf6 Jcad Jmjd6 Jpt2 Kdelr2 Kdm5a Khnyn Klf12 Klhdc7a Krr1 L3mbtl3 Lima1 Lin7a Lmo4 LOC100909928 LOC100910424 LOC100912041 LOC102547700 LOC102554026 LOC102555377 Lrrc59 Lsg1 Lsm8 Lto1
Lysmd3 Lyst Mafg Magohb Mak16 Manf Mars1 Mblac1 Mbnl2 Mbp Mcm7 Mdm2 Me3 Med7 Mfsd11 Mfsd2a Mgat2 Mgll Mical2 Mid1ip1 Mis12 Mlxipl Mpdz Mpi Mrpl47
Mrps18b Mrps2 E2f2 Mtfp1 Mthfr Mtmr14 NAIP3 Nampt Nans Nars1 Ncapd2 Ncdn Nemf Net1 Nfe2 Nfkbib Nif3l1 Nim1k Ninj2 Nip7 Nktr Noct Nol12 Nop16 Nop58
Nr0b2 Nr1h4 Nudcd1 Nus1 Obp3 Omd Os9 Osbp Ostn P3h1 Pabpc1l2a Paip2b Pak1ip1 Pdk4 Pdzrn3 Pelo Pex5l Phgdh Phrf1 Pinx1 Plaa Plekha1 Plekha5 Plekhb1 Plpp5
Pnn Pno1 Pnpo Poglut2 Polg2 Rpa2 Polr3d Ppp1r2 Preb Prkag2 Prpf4b Prrc1 Psmg3 Psph Ptger3 Ptpn21 Ptrh2 Pxmp4 Pycr2 Rab5a Rad17 Ranbp2 Rarres1 Rars1 Rbm42
Rbm47 Rbm4b Rell1 Retreg3 RGD1559600 Rgp1 Rhbdd1 Rint1 Riok1 Ripk2 Rnf138 Rnf181 Rnmt Rpp38 Rraga Rreb1 Rrp12 Rsrp1 Sars1 Sash1 Saysd1 Scfd1 Scyl3 Sec11a Sec16a
Sec22b Sec23b Sec24d Sec31a Sec61a1 Selenos Serp1 Sez6 Sfr1 Sfxn5 Shq1 Slc16a10 Slc19a2 Slc30a5 Slc30a7 Slc35b1 Slc35b4 Slc35d2 Slc35e1 Slc35f6 Slc39a7 Slc44a4 Slc4a1ap Slc4a4 Slc5a3
Slc7a1 Slco1b2 Smagp Smoc1 Smpd2 Snrpa Spart Srp19 Srp54a Srp68 Srp9 Srsf1 Srsf2 Ssr2 Ssr3 Ssx2ip Stambpl1 Stt3a Stx18 Stx2 Stx5 Sulf2 Supt5-rs1 Svil Swsap1
Tada2b Tap1 Tars1 Tasor2 Tasp1 Tbc1d15 Tbc1d8 Tbl1x Tceal8 Tcf7l2 Tepsin Tfg Ticam1 Timm29 Tmed3 Tmed9 TMEM167 Tmem248 Tmem268 Tmem39a Tmem50b Tmem9 Tmem97 Togaram1 Tomt
Tpp2 Trabd Trappc10 Trappc13 Trim27 TRIM34B Trim47 Trmt6 Trmt61a Tsku Tspan18 Tspan6 Tspyl2 Tsr1 Tssc4 Ttpal Tut4 Txlna Txndc11 Txndc5 Txndc9 Txnl1 Tyw2 Uba5 Ubiad1
Ubr7 Ubxn4 Ufl1 Ufm1 Upf3b Urb1 Uso1 Usp1 Usp2 Usp36 Utp15 Vmac Vps37a Vps45 Wars1 Wdr12 Wdr74 Wfs1 Wipi1 Wnk1 Wnt4 Xiap Yars1 Yipf5 Yrdc
Ythdf1 Zbtb4 Zc3h7a Zcchc24 Zfp142 Zfp189 Zfp260 Zfp330 Zfp36l1 Zfp426 Zfp467 Zfp61 Zfp697 Zfpl1 Zkscan1 ZNF25 ZNF436 Zswim8 Zyg11b
